Gene list: Differentially Expressed Genes In R6/2 LNA-CTG Vs WT LNA-SCB Mice GSE85126
Species: Homo sapiens
Database: Enrichr library HDSigDB Human 2021
Study: GSE85126
Set type: gene signatures collected for Huntington's disease research
Resource: https://www.hdinhd.org/

Genes (506):
DCLK3, PCDH19, GRIFIN, CRACDL, RARRES1, PDE7B, SACK1E, ACKR2, RASGRP1, DDN, EPB41L4B, TRANK1, NAGK, SLC15A2, GNG3, SHANK3, GPD1, ADD2, PPP6R1, PPP1R16B, RGS9, ADORA2A, TMPRSS6, GPR6, HOMER1,
PTHLH, ETNPPL, STMN2, RRAGD, ABI3BP, AHI1, LIPA, SEPTIN5, SLC38A8, CACNB2, KIAA0319, ATP2B2, PWWP2B, PTPRO, MACROD1, CHRFAM7A, PFKP, NEFH, EPHA10, RYR1, RIN1, MEX3A, ABCC8, SIGLECL1, ITGA11,
NGFR, TMEM183A, NTNG1, WNT8B, CYS1, RASL10A, SCN4B, FCGR3B, CAMK4, TRAIP, SLC5A11, IL17RC, PLAT, ZNF488, PPP3CA, INF2, ADGRG3, FXYD6P3, SLC44A5, SPATA21, KCTD17, GPI, NOXRED1, RGS11, ACY3,
TMEM116, DGAT2L6, FGF3, P2RY12, CAPRIN2, GDF1, TBKBP1, PITPNM2, OR51F1, PGAM2, COL9A2, SERPIND1, FXYD6, TOX3, ADAM8, INPP5J, CAMK2N1, GADD45B, PCDHB11, DUSP1, TNFRSF4, AGT, ADRA2C, IFITM10, SLIT1,
GPR83, PCDH20, SOX4, ANKK1, PWWP3A, CYP2A7, SLC24A4, INHBA, SLC4A11, TDRP, SMOC1, AHNAK2, CYLD, GPR52, LINGO3, AJAP1, CYP2A6, SFMBT2, SIGLEC1, TSBP1, GRPR, ITPR1, SLC9A5, CAMK1G, GIPC2,
AKT3, PPP1R1B, CD4, EFHD1, SLC1A5, PCP4, RAB37, TNNT2, TRPC6, CISH, MEI1, BST1, SCUBE3, TPM2, GPR34, CYP2A13, GPR26, MGST2, P3H1, PLEKHG5, VSIG8, MYH7B, GPX6, GLI1, FAM163B,
IL4I1, HRH3, SOX11, AOC1, DUSP14, SUPT20H, CCL15, GRM4, CNR1, LAG3, F7, KAZN, RND3, PPP1R9A, POU6F2, OLFM1, PLXDC1, MAB21L2, ARMCX6, RGS4, LRRTM1, NUPR1, PDE1B, PDE3B, ELAPOR1,
CHN1, NPAS1, GPR12, CXADR, FNDC9, WFIKKN1, ITPKA, DMKN, CAMKK1, ACVR1C, HTR4, FAM110D, FAM78A, CCDC177, SLIT3, RASGEF1A, KRT10, MARCKS, LYNX1-SLURP2, GRIN3B, CAMKK2, TLE6, PLD6, B3GNT2, ODF4,
GRIN2A, DRD4, TRH, CHI3L1, KIAA1217, MUSK, GNAL, RASD2, WFS1, ATAD2B, PLCB1, CABP1, STK32A, GIT2, COA5, CCM2, ZFYVE28, HRK, LYNX1, ARID3B, SLC1A6, KLK8, KCNS2, GSG1L, ADAMTS19,
IL33, OSBPL5, STRA6LP, HSPB3, MNMIP1, SLC8A2, MOBP, LY6H, SPRR1B, ECE2, RBFOX1, ARPP21, ELMOD1, LAS1L, COX6A2, PITPNM3, PIF1, ALDH1A1, SOHLH1, RNF166, DCLK1, GNB5, LYPD6B, CA2, ZNF606,
PDZD2, KLF2, C1QTNF12, SUMO2, KDM4B, RSPO1, TMEM35A, SEZ6, ITGA9, CA11, HOOK2, ASB16, NRGN, RBP4, DOK3, TAMALIN, SEC14L3, PF4, HBEGF, TESC, SEC14L1, CCL25, SMARCA1, KCNAB3, SIGLEC24P,
FST, PCDHB12, PXDN, TSPAN2, VRK1, KCNC1, CREBZF, INKA2, NGEF, TRIB3, REM2, KCNQ3, KCNT1, SLC18A3, CCND2, TGM2, MYBPC3, SEMA7A, ZFPM1, SBSN, FCGR3A, HTR2B, ANKRD35, CHUK, AMHR2,
CYRIA, ZDBF2, CPNE2, ISLR2, PHACTR1, ZNF180, MAS1, ENDOU, HPCA, GDF15, ACTN2, HRAS, SPATA1, GPR88, VDR, PCSK2, DRD2, DRD1, CCL23, DCX, ATP6V1C2, ECHDC2, TMOD1, MDH2, PRRT3,
CLEC6A, BHLHA9, CAMK2A, CHAT, VWA1, KCNH4, CTXN1, HTR2A, PER1, GABRD, GREM1, TMPRSS9, CRH, FRRS1L, HTR2C, SLC16A11, ZP1, MYO5B, GPRIN3, FBLN5, ARHGAP17, MMP27, KASH5, STARD10, PCDHB5,
L3MBTL3, PLK5, HS3ST4, FAHD2B, ST8SIA3, TLE2, ANO3, ARHGEF7, TP63, CROCC, ATF6, BEGAIN, DEPTOR, PDE10A, CRABP2, KALRN, VPS37D, IGFBP6, DLEU7, LIN28B, GUF1, CDH4, HLF, DUSP13B, PF4V1,
LCAT, SYNDIG1L, SOCS2, NPAS2, PTPRVP, ADCY5, SECISBP2, PHEX, SCN11A, ARG2, SYT2, MXD1, CHRNA7, ANKRD23, NRN1L, CFP, LRRN3, SUMO3, ZNF711, RETN, ECM1, BCR, SPRR1A, URAHP, INSYN2B,
CREBBP, PENK, UPB1, LRRK2, PTPN5, TMEM254, GPRASP2, ISL1, FLRT3, RGS14, NETO2, MOCOS, ACP5, KLF16, ARMCX5-GPRASP2, SH2D5, AFF3, SLC34A3, PPL, COCH, IER5L, MYT1L, RGS8, DDIT4L, COPG1,
PARD3, THBS3, CPNE5, CRLF1, SHISA7, ACVRL1, RAPGEFL1, TGFBR2, AP1S1, PRADC1, THBS4, FAM240A, ZMAT4, TCERG1, CD1D, SYNE1, PVALB, SCGB3A1, GAL, FBXL16, STAC2, SLC1A2, ADCY9, DZIP1, TCAP,
PRIMA1, SMIM24, TRIB1, WNK4, PPP1R1A, THSD7A, RHOBTB2, CAMK2B, PPP4R4, TNFRSF13C, IFT22, SLC24A2, TMEM183BP, DLGAP2, CLDN11, NPTX2, SLC35F3, RGS7BP, NRTN, TMEM121B, SERPINE1, FOXP1, ARHGEF39, NEU2, PTPN7,
CHRDL2, GDPD5, LRRC10B, TNFRSF25, SEMA4A, PLEKHG4, ZNF618, KCNH3, SLC4A4, STAB2, PLEKHS1, ATP2B1, WT1, JSRP1, CHGB, RNF207, GPR137B, KRT9, PDP1, PRAM1, FAHD2A, N4BP3, JCAD, CPNE9, DYSF,
KCNJ14, BAIAP2, TOB1, SOX3, AGFG2, COX6B2
